# OTS514_NCI-H2347

Organism: Homo sapiens
Source: Harmonizome dataset Tahoe Therapeutics Tahoe 100M Perturbation Atlas
Set type: drug perturbation
Association: gene-drug perturbation associations by differential expression of gene following drug perturbation
Measurement: gene expression by RNA-seq

OTS514 perturbation in NCI-H2347 cell line (Tahoe Therapeutics)

Increased expression (100):
- HSP90AA1 (heat shock protein 90 alpha family class A member 1)
- PABPC1 (poly(A) binding protein cytoplasmic 1)
- FN1 (fibronectin 1)
- HSP90B1 (heat shock protein 90 beta family member 1)
- EEF1G (eukaryotic translation elongation factor 1 gamma)
- CCNL1 (cyclin L1)
- NDRG1 (N-myc downstream regulated 1)
- HSPA5 (heat shock protein family A (Hsp70) member 5)
- EEF2 (eukaryotic translation elongation factor 2)
- TSC22D2 (TSC22 domain family member 2)
- POTEF (POTE ankyrin domain family member F)
- KMT2E (lysine methyltransferase 2E (inactive))
- MAL2 (mal, T cell differentiation protein 2)
- HMGA1 (high mobility group AT-hook 1)
- PKM (pyruvate kinase M1/2)
- APLP2 (amyloid beta precursor like protein 2)
- P4HB (prolyl 4-hydroxylase subunit beta)
- PDIA3 (protein disulfide isomerase family A member 3)
- FXR1 (FMR1 autosomal homolog 1)
- MAP4K5 (mitogen-activated protein kinase kinase kinase kinase 5)
- FAM13A (family with sequence similarity 13 member A)
- SREK1 (splicing regulatory glutamic acid and lysine rich protein 1)
- MSN (moesin)
- NAMPT (nicotinamide phosphoribosyltransferase)
- ZNF207 (zinc finger protein 207)
- ELL2 (elongation factor for RNA polymerase II 2)
- CTNNB1 (catenin beta 1)
- FHIP1A (FHF complex subunit HOOK interacting protein 1A)
- EIF4G2 (eukaryotic translation initiation factor 4 gamma 2)
- EPS8 (EGFR pathway substrate 8, signaling adaptor)
- RNF145 (ring finger protein 145)
- HNRNPA1 (heterogeneous nuclear ribonucleoprotein A1)
- PCBP2 (poly(rC) binding protein 2)
- MBNL1 (muscleblind like splicing regulator 1)
- SLC2A1 (solute carrier family 2 member 1)
- CALR (calreticulin)
- ELF3 (E74 like ETS transcription factor 3)
- TAF1D (TATA-box binding protein associated factor, RNA polymerase I subunit D)
- GPBP1 (GC-rich promoter binding protein 1)
- SPAG9 (sperm associated antigen 9)
- PAPOLA (poly(A) polymerase alpha)
- HSPA8 (heat shock protein family A (Hsp70) member 8)
- NUP58 (nucleoporin 58)
- ARRDC3 (arrestin domain containing 3)
- ADAM9 (ADAM metallopeptidase domain 9)
- RBM25 (RNA binding motif protein 25)
- UBE2D3 (ubiquitin conjugating enzyme E2 D3)
- CDC73 (cell division cycle 73)
- HNRNPC (heterogeneous nuclear ribonucleoprotein C)
- NPTN (neuroplastin)
- TRA2B (transformer 2 beta homolog)
- TBL1XR1 (TBL1X/Y related 1)
- MYH9 (myosin heavy chain 9)
- PRRC2C (proline rich coiled-coil 2C)
- HELZ (helicase with zinc finger)
- BHLHE40 (basic helix-loop-helix family member e40)
- MATR3 (matrin 3)
- MDM2 (MDM2 proto-oncogene)
- KDM6A (lysine demethylase 6A)
- ANKRD28 (ankyrin repeat domain 28)
- PDIA6 (protein disulfide isomerase family A member 6)
- WAC (WW domain containing adaptor with coiled-coil)
- ZNF292 (zinc finger protein 292)
- ANKRD17 (ankyrin repeat domain 17)
- NCKAP1 (NCK associated protein 1)
- NR3C1 (nuclear receptor subfamily 3 group C member 1)
- PEG10 (paternally expressed 10)
- LDHB (lactate dehydrogenase B)
- GPCPD1 (glycerophosphocholine phosphodiesterase 1)
- USP3 (ubiquitin specific peptidase 3)
- HSPA9 (heat shock protein family A (Hsp70) member 9)
- WDR43 (WD repeat domain 43)
- NFKBIA (NFKB inhibitor alpha)
- UGCG (UDP-glucose ceramide glucosyltransferase)
- SNX9 (sorting nexin 9)
- PUM1 (pumilio RNA binding family member 1)
- NFKB1 (nuclear factor kappa B subunit 1)
- TPD52 (tumor protein D52)
- ERO1A (endoplasmic reticulum oxidoreductase 1 alpha)
- SPTBN1 (spectrin beta, non-erythrocytic 1)
- ANXA5 (annexin A5)
- ZFAND3 (zinc finger AN1-type containing 3)
- UBA6 (ubiquitin like modifier activating enzyme 6)
- RPL9 (ribosomal protein L9)
- SFTPA2 (surfactant protein A2)
- KHDC4 (KH domain containing 4, pre-mRNA splicing factor)
- RNF19A (ring finger protein 19A, RBR E3 ubiquitin protein ligase)
- CD55 (CD55 molecule (Cromer blood group))
- LRRFIP2 (LRR binding FLII interacting protein 2)
- BRD2 (bromodomain containing 2)
- RNASE3 (ribonuclease A family member 3)
- TFG (trafficking from ER to golgi regulator)
- PLS3 (plastin 3)
- MXD1 (MAX dimerization protein 1)
- FTH1 (ferritin heavy chain 1)
- FOSL1 (FOS like 1, AP-1 transcription factor subunit)
- TMED10 (transmembrane p24 trafficking protein 10)
- IL6ST (interleukin 6 cytokine family signal transducer)
- NEDD4L (NEDD4 like E3 ubiquitin protein ligase)
- MIS18BP1 (MIS18 binding protein 1)

Decreased expression (100):
- ITGA2 (integrin subunit alpha 2)
- TMSB10 (thymosin beta 10)
- LPP (LIM domain containing preferred translocation partner in lipoma)
- SAMD4A (sterile alpha motif domain containing 4A)
- LMO7 (LIM domain 7)
- PTMA (prothymosin alpha)
- EFNA5 (ephrin A5)
- GAPDH (glyceraldehyde-3-phosphate dehydrogenase)
- FTL (ferritin light chain)
- TMSB4X (thymosin beta 4 X-linked)
- LIMCH1 (LIM and calponin homology domains 1)
- AHNAK (AHNAK nucleoprotein)
- PARP14 (poly(ADP-ribose) polymerase family member 14)
- LAMC2 (laminin subunit gamma 2)
- TPT1 (tumor protein, translationally-controlled 1)
- FBXO32 (F-box protein 32)
- CSTB (cystatin B)
- ERRFI1 (ERBB receptor feedback inhibitor 1)
- VCL (vinculin)
- SOX4 (SRY-box transcription factor 4)
- S100A10 (S100 calcium binding protein A10)
- BZW1 (basic leucine zipper and W2 domains 1)
- EXT1 (exostosin glycosyltransferase 1)
- CD2AP (CD2 associated protein)
- ZSWIM6 (zinc finger SWIM-type containing 6)
- EPCAM (epithelial cell adhesion molecule)
- MBOAT2 (membrane bound glycerophospholipid O-acyltransferase 2)
- LAMB3 (laminin subunit beta 3)
- NAV2 (neuron navigator 2)
- SH3KBP1 (SH3 domain containing kinase binding protein 1)
- ENO1 (enolase 1)
- RAI14 (retinoic acid induced 14)
- TPM4 (tropomyosin 4)
- MYO6 (myosin VI)
- IFI16 (interferon gamma inducible protein 16)
- F3 (coagulation factor III, tissue factor)
- AHNAK2 (AHNAK nucleoprotein 2)
- INPP4B (inositol polyphosphate-4-phosphatase type II B)
- IFI27 (interferon alpha inducible protein 27)
- IGFBP3 (insulin like growth factor binding protein 3)
- IFI6 (interferon alpha inducible protein 6)
- MAP4 (microtubule associated protein 4)
- CALM2 (calmodulin 2)
- ARHGAP5 (Rho GTPase activating protein 5)
- SERPINB1 (serpin family B member 1)
- ISG15 (ISG15 ubiquitin like modifier)
- AP3B1 (adaptor related protein complex 3 subunit beta 1)
- MX2 (MX dynamin like GTPase 2)
- BASP1 (brain abundant membrane attached signal protein 1)
- HDLBP (high density lipoprotein binding protein)
- IFITM1 (interferon induced transmembrane protein 1)
- P4HA1 (prolyl 4-hydroxylase subunit alpha 1)
- CCND1 (cyclin D1)
- ACTG1 (actin gamma 1)
- RNF213 (ring finger protein 213)
- RIGI (RNA sensor RIG-I)
- MAP3K13 (mitogen-activated protein kinase kinase kinase 13)
- RAB11FIP1 (RAB11 family interacting protein 1)
- DDX60 (DExD/H-box helicase 60)
- HLA-E (major histocompatibility complex, class I, E)
- HLA-B (major histocompatibility complex, class I, B)
- IFIH1 (interferon induced with helicase C domain 1)
- RRBP1 (ribosome binding protein 1)
- ARL6IP1 (ARL6 interacting reticulophagy regulator 1)
- COXFA4L3 (cytochrome c oxidase associated subunit FA4L3)
- SACK1A (scaffolding CK1 anchoring protein A)
- ATP11A (ATPase phospholipid transporting 11A)
- TANC2 (tetratricopeptide repeat, ankyrin repeat and coiled-coil containing 2)
- PJA2 (praja ring finger ubiquitin ligase 2)
- PATJ (PATJ crumbs cell polarity complex component)
- PDLIM5 (PDZ and LIM domain 5)
- SEMA4B (semaphorin 4B)
- ZNF217 (zinc finger protein 217)
- ASPH (aspartate beta-hydroxylase)
- MYO1E (myosin IE)
- MAP1B (microtubule associated protein 1B)
- BMPR2 (bone morphogenetic protein receptor type 2)
- PPP2R3A (protein phosphatase 2 regulatory subunit B''alpha)
- FRMD5 (FERM domain containing 5)
- PLSCR1 (phospholipid scramblase 1)
- CAVIN1 (caveolae associated protein 1)
- ARHGEF3 (Rho guanine nucleotide exchange factor 3)
- GOLGB1 (golgin B1)
- ANKIB1 (ankyrin repeat and IBR domain containing 1)
- MICAL3 (microtubule associated monooxygenase, calponin and LIM domain containing 3)
- EIF1 (eukaryotic translation initiation factor 1)
- STAT1 (signal transducer and activator of transcription 1)
- ARHGAP20 (Rho GTPase activating protein 20)
- OSBPL3 (oxysterol binding protein like 3)
- NF1 (neurofibromin 1)
- ZBTB20 (zinc finger and BTB domain containing 20)
- MAML2 (mastermind like transcriptional coactivator 2)
- KDM3A (lysine demethylase 3A)
- ATXN1 (ataxin 1)
- IFIT3 (interferon induced protein with tetratricopeptide repeats 3)
- TTC3 (tetratricopeptide repeat domain 3)
- IFITM3 (interferon induced transmembrane protein 3)
- RALGPS2 (Ral GEF with PH domain and SH3 binding motif 2)
- GOLGA3 (golgin A3)
- EIF2AK2 (eukaryotic translation initiation factor 2 alpha kinase 2)
